# AIM2

Organism: Homo sapiens
Source: Enrichr library LINCS L1000 CRISPR KO Consensus Sigs
Set type: genes differentially expressed after knockdown, knockout, mutation or overexpression of the named gene
Resource: https://maayanlab.cloud/sigcom-lincs/#/Download

Up-regulated or higher (244):
ABCC10, ACTB, ACTC1, ADAM28, AFP, AGAP1, AGPAT5, AGR2, AGT, AHSG, AKR1B10, AKR1C1, AKR1C2, AKR1C3, ALDH1A1, AMIGO2, ANGPT1, ANKRD10, AP1S2, APLP1, APOA1, APOA2, APOB, ARMC8, ASPH,
AXL, BAG2, BCL2, BTBD3, C3, CALCA, CALML5, CALR, CAP2, CASQ2, CBX6, CCDC68, CCL8, CCNL1, CD164, CD1E, CDC25B, CDH19, CERK, CFH, CGA, CHGA, CIDEC, CILP, CKB,
CLGN, CNPY3, COL15A1, COL4A5, COL4A6, COL6A2, CPB1, CREB1, CRLF1, CTSZ, CXCL11, CXCL9, CYB5R3, DAPK1, DCLK1, DDR2, DDX21, DDX39A, DEGS1, DES, DHDDS, DLC1, DLK1, DMPK, DNMT1,
DUSP5, EEF1A2, EIF4G1, ELN, ELOVL5, ENPP1, EREG, ETS2, FADS1, FADS2, FASN, FBLN1, FGL2, FN1, FNDC3B, FOXA2, FOXF1, FOXF2, FRS2, G0S2, GAL, GCH1, GNA11, GPC3, GPR37,
GPX3, GYG2, HNRNPA3, HNRNPM, HOMER2, HOXA5, HOXB2, HSPB8, IDH3A, IDO1, IGFBP1, IMPA2, INPP5A, INSM1, IPO5, ISL1, ITPR3, KLHDC3, KLHL23, L1CAM, LAMP2, LAPTM4B, LGALS2, LGALS8, LGMN,
LIMCH1, LPAR1, LRRC1, LUC7L3, LYN, MAN2A1, MAP7, MAPK6, MB, MBP, ME1, MEIS2, MEX3D, MFAP4, MOCOS, MS4A6A, MTA1, MYC, NAMPT, NAV3, NBPF10, NFIC, NNT, NPTN, NVL,
OBSL1, P2RX4, PAX6, PBX3, PCLAF, PCSK1, PDE4DIP, PDLIM3, PDZRN3, PEG3, PERP, PGC, PHACTR2, PITX1, PLA2G2A, PLAC8, PLIN1, PLOD2, PLPP2, PMP22, PPP1CB, PPP1R1A, PRKAR2B, PROCR, PTCD3,
PTGIS, PYGL, RAD21, RBP4, RBPMS, RCAN2, REC8, REEP1, RHOBTB3, RPS4Y1, RSRC2, RTN2, SCG2, SCGN, SDC2, SELENOW, SERPINF1, SERPING1, SFRP1, SHOX2, SHTN1, SLC29A1, SLC30A5, SLC9D1, SLIT2,
SMC1A, SMTN, SNRNP70, SNRPB, SNX7, SORBS1, SOX13, SPART, SPRY4, SQLE, SRC, SREBF1, SRSF10, SRSF3, SRSF7, SSBP2, SST, ST18, STEAP3, STK26, SUB1, SUN1, SVIL, SYNM, TARDBP,
TBC1D16, TBC1D9, TCERG1, TF, TGFBR3, TLE2, TNC, TOX3, TPPP3, TRMT11, TTN, TULP4, TYMP, UAP1, VLDLR, YBX3, ZBTB18, ZBTB35, ZSCAN18

Down-regulated or lower (242):
ACOT7 ACP5 ACTA2 ADD3 ADIRF ALCAM ALDH5A1 ALOX5 AMZ2 ANO1 ANXA1 AOC1 AQP1 AQP9 AREG ARG1 ARMCX2 ASS1 ATOX1 ATP10B ATP6V1F ATP8B1 BACH2 BAMBI BANK1
BAX BBOX1 BCL2A1 BGN BHMT BIRC3 BMP7 BTK C5AR1 CA12 CALB1 CAPG CARHSP1 CCL5 CCN2 CDK14 CEACAM5 CEACAM6 CEACAM7 CEMIP CHST15 CLDN8 CLEC11A CLIC5 CLIP2
COG7 COL11A1 CRABP1 CRABP2 CRK CRYBG1 CSF2RB CSRP2 CSTA CTSD CXCL12 CYFIP2 CYP1B1 CYP4B1 CYP4F3 CYTIP DAXX DDB2 DEFA4 DEFB1 DGKA DPEP1 DPYS DSG3 ECM1
EGFL6 EIF1AY ELOB ENTPD1 ERAP2 ETHE1 FCGR3B FEZ1 FGFBP1 FIS1 FKBP11 FOLR1 FOXO1 FUCA1 FXYD3 GALNT6 GJA1 GM2A GNG5 GOLM1 GPR137B GRB7 GSTK1 GSTP1 GSTZ1
GYPC HMGCS2 HOPX HSD11B2 HTRA1 ID3 ID4 IFI16 IFI27 IFIT3 IFITM1 IFITM2 IGFBP2 IGFBP4 IGFBP6 IKZF1 IL1RN IL2RG IMPDH2 ITK JCHAIN KCNJ16 KDM5D KLK10 KRT14
KRT15 KRT5 LAMP3 LAMTOR2 LDB2 LGALS3 LMO2 LSM5 LSM8 LY75 LY96 MAFB MEPCE MFAP3L MME MMP12 MRPL40 MRPS16 MSLN MSMO1 MT1E MT1F MT1G MT1H MT1HL1
MT1X MT2A MXI1 MXRA7 NANS NDE1 NDUFA3 NEBL NETO2 NFATC3 NMRK1 NPIPB3 NT5E NTRK2 NUDT4 OASL PCTP PDLIM2 PELI1 PHLDA1 PI3 PIGP PIP5K1B POLR2J POLR2J2
PON2 POU2AF1 PPID PPP1R16B PTHLH PTK2B RAPGEF2 RASGRP1 RELB RFTN1 RGS4 RHCG RIPOR2 RNF187 RPS26 RPS27L RPS6KA2 RSL1D1 RUNX3 S100A11 S100A12 S100A14 S100P SCGB2A2 SDC1
SEM1 SEMA5A SERF2 SERPINB5 SGK1 SH3YL1 SLAMF1 SLC1A1 SLC2A1 SLC2A10 SLC35A3 SLC6A14 SLPI SMAGP SOCS2 SORL1 SPARC SRGN STK10 SYT1 TACSTD2 TAOK1 TARP TCN1 TESC
THY1 TMEM243 TP53I3 TRIM22 TRIM29 UBFD1 UROS VDR XYLT1 ZBED2 ZFP36L1 ZMAT3 ZNF185 ZNF395 ZNF430 ZNF652 ZNHIT1
